Organism: Homo sapiens
Source: Harmonizome dataset CM4AI KOLF21J CRISPRi Gene Perturbation Atlas
Set type: gene perturbation
Association: gene-gene perturbation associations by differential expression of gene A following perturbation of gene B
Measurement: gene expression by RNA-seq

Increased expression (207):
SCNN1D, DNAAF8, RARS2, TMEM150B, SHBG, LCN10, SHISA8, UTS2R, TBX10, UPB1, DCST1, UPK3B, PLCXD3, CNR2, GOLGA8N, CD22, P2RY8, B3GNT8, THPO, TSGA13, CELA3A, LRIT2, RAB44, CST9L, MS4A4E,
ARID3C, LILRA6, SMARCAD1, ACTL10, SLC22A16, SLC6A18, PON1, PCDHB1, CRYGN, RIMBP3C, OR1D2, SMIM5, LOC124900192, TDRD1, B3GALT2, NCKAP1L, ADAMTSL2, BIRC7, MYCT1, ASPA, RSPO1, SLC15A4, ASMT, SLC22A13, SKOR2,
OR4D9, PCDHA3, MAGEB1, GUCY1A1, CCN3, MYH1, RCVRN, RHCG, TAF9B, PLCZ1, SLC2A2, ODAPH, GARIN5B, REELD1, H4C12, SMIM31, MYMK, EZHIP, PEAK3, MUCL3, H2AC1, ABCC12, ASB5, MS4A13, S100P,
APOBEC4, SLC45A2, OVOL3, CLEC20A, NPIPB9, CBLN3, UTS2, SASH3, SERPINA1, OR7D2, PRDM7, BEST3, PLEK2, PGA5, PTCHD3, SAA2, TEKTL1, LUZP4, CFP, FOXE3, CCDC27, IL36R, CBX3, C11orf16, BPIFB1,
MAP3K19, TAS2R50, CRYBB3, ARR3, SERPINB11, CERKL, NIM1K, AKR1B10, ITGBL1, GAL3ST2, MBOAT4, DNTT, SEC14L3, DMRTB1, CCDC177, PDE11A, TTC24, CXorf58, CXorf49C, KRT39, CYP2D6, IDI2, HIGD2B, F13B, TP63,
SYNGR4, PLA2G12B, FCRL2, C20orf144, CER1, CMTM5, ANKRD33, NMUR2, SPAG8, SLX1A, PPY, PLGLB2, CMPK2, MDFI, PITX2, CLCA1, ERAP2, ASAH2, ACY3, GREM1, MYL1, CARD9, MMP13, DNAJC22, ANKRD62,
ACTR3C, ANAPC16, SDR39U1, GRK4, TAPBPL, FAM110C, PEX7, WSB1, SLC27A5, INHBA, CUL3, PXDN, DIAPH3, POR, UBL3, C7orf78, ESF1, SMARCC1, NCOA5, NOXO1, S100A14, ILF2, NSRP1, RAP1GAP2, ZYG11A,
ASXL1, MRPL10, IREB2, ARHGAP1, ABTB3, LMTK2, IRF2BP2, SAMTOR, CDC42EP4, BST1, PIGL, DYNLT2B, RTF2, SOCS5, STX16, BMPR1A, DELE1, GPR27, TEX264, METTL27, INVS, ZNF429, LARS1, BCL11B, DIRAS1,
PDIA5, GTF3A, LRGUK, ATG101, MX2, PGLS, IVD

Decreased expression (112):
- ALDH1L1 (aldehyde dehydrogenase 1 family member L1)
- CMKLR2 (chemerin chemokine-like receptor 2)
- TMEM184A (transmembrane protein 184A)
- ADH4 (alcohol dehydrogenase 4 (class II), pi polypeptide)
- PAX8 (paired box 8)
- DRP2 (dystrophin related protein 2)
- SPINK13 (serine peptidase inhibitor Kazal type 13)
- GALR3 (galanin receptor 3)
- PRR22 (proline rich 22)
- ADAM20 (ADAM metallopeptidase domain 20)
- CERCAM (cerebral endothelial cell adhesion molecule)
- ZNF471 (zinc finger protein 471)
- SH2D7 (SH2 domain containing 7)
- ZBTB42 (zinc finger and BTB domain containing 42)
- DIS3L (DIS3 like exosome 3'-5' exoribonuclease)
- LOC124906010 (uncharacterized LOC124906010)
- FYB2 (FYN binding protein 2)
- NSG2 (neuronal vesicle trafficking associated 2)
- CATSPERT (catsper channel auxiliary subunit tau)
- COX8C (cytochrome c oxidase subunit 8C)
- SVEP1 (sushi, von Willebrand factor type A, EGF and pentraxin domain containing 1)
- SIX3 (SIX homeobox 3)
- RASL10A (RAS like family 10 member A)
- SLC46A3 (solute carrier family 46 member 3)
- MUC6 (mucin 6, oligomeric mucus/gel-forming (gene/pseudogene))
- SEMG1 (semenogelin 1)
- RASGRP3 (RAS guanyl releasing protein 3)
- DAW1 (dynein assembly factor with WD repeats 1)
- PCDH12 (protocadherin 12)
- PHACTR3 (phosphatase and actin regulator 3)
- PHYKPL (5-phosphohydroxy-L-lysine phospho-lyase)
- PTGES (prostaglandin E synthase)
- RGMA (repulsive guidance molecule BMP co-receptor a)
- SIGLEC10 (sialic acid binding Ig like lectin 10)
- HNRNPF (heterogeneous nuclear ribonucleoprotein F)
- RPL23A (ribosomal protein L23a)
- ZSCAN20 (zinc finger and SCAN domain containing 20)
- USP46 (ubiquitin specific peptidase 46)
- GNB4 (G protein subunit beta 4)
- PPP5C (protein phosphatase 5 catalytic subunit)
- PAQR9 (progestin and adipoQ receptor family member 9)
- MYLK4 (myosin light chain kinase family member 4)
- TNRC18 (trinucleotide repeat containing 18)
- SEPTIN6 (septin 6)
- VPS4B (vacuolar protein sorting 4 homolog B)
- AGA-DT (AGA divergent transcript)
- SLC9A9 (solute carrier family 9 member A9)
- INAFM1 (InaF motif containing 1)
- RAI2 (retinoic acid induced 2)
- PTCD3 (pentatricopeptide repeat domain 3)
- ARMCX3 (armadillo repeat containing X-linked 3)
- PYGM (glycogen phosphorylase, muscle associated)
- PRB2 (proline rich protein BstNI subfamily 2)
- TEX11 (testis expressed 11)
- GALNT10 (polypeptide N-acetylgalactosaminyltransferase 10)
- ACSS1 (acyl-CoA synthetase short chain family member 1)
- NOCT (nocturnin)
- RABL3 (RAB, member of RAS oncogene family like 3)
- APELA (apelin receptor early endogenous ligand)
- ZMIZ1 (zinc finger MIZ-type containing 1)
- GSTM3 (glutathione S-transferase mu 3)
- AGER (advanced glycosylation end-product specific receptor)
- LDLRAD3 (low density lipoprotein receptor class A domain containing 3)
- IFT81 (intraflagellar transport 81)
- CYGB (cytoglobin)
- CAPNS1 (calpain small subunit 1)
- PCSK7 (proprotein convertase subtilisin/kexin type 7)
- C3orf70 (chromosome 3 open reading frame 70)
- RNF152 (ring finger protein 152)
- RPL36A (ribosomal protein L36a)
- KCNQ2 (potassium voltage-gated channel subfamily Q member 2)
- RAC1 (Rac family small GTPase 1)
- STK11 (serine/threonine kinase 11)
- TMC6 (transmembrane channel like 6)
- NSD2 (nuclear receptor binding SET domain protein 2)
- GNG2 (G protein subunit gamma 2)
- CHMP3 (charged multivesicular body protein 3)
- SLFN5 (schlafen family member 5)
- CLCC1 (chloride channel CLIC like 1)
- ANAPC1 (anaphase promoting complex subunit 1)
- SEC11A (SEC11 homolog A, signal peptidase complex subunit)
- RIBC2 (RIB43A domain with coiled-coils 2)
- ARRB1 (arrestin beta 1)
- FAS (Fas cell surface death receptor)
- BRI3 (brain protein I3)
- PEX39 (peroxisomal biogenesis factor 39)
- CLSTN1 (calsyntenin 1)
- CDHR2 (cadherin related family member 2)
- ECRG4 (ECRG4 augurin precursor)
- DHX38 (DEAH-box helicase 38)
- WFS1 (wolframin ER transmembrane glycoprotein)
- ARF4 (ARF GTPase 4)
- RHOV (ras homolog family member V)
- UGT8 (UDP glycosyltransferase 8)
- SFN (stratifin)
- CHAF1B (chromatin assembly factor 1 subunit B)
- ATP6V1G2 (ATPase H+ transporting V1 subunit G2)
- CHRNB4 (cholinergic receptor nicotinic beta 4 subunit)
- CD151 (CD151 molecule (Raph blood group))
- DCDC2B (doublecortin domain containing 2B)
- C1orf116 (chromosome 1 open reading frame 116)
- COL8A2 (collagen type VIII alpha 2 chain)
- EFCAB13 (EF-hand calcium binding domain 13)
- CCAR1 (cell division cycle and apoptosis regulator 1)
- COX16 (cytochrome c oxidase assembly factor COX16)
- CENPO (centromere protein O)
- TXN2 (thioredoxin 2)
- PTK2 (protein tyrosine kinase 2)
- C4orf51 (chromosome 4 open reading frame 51)
- BEND6 (BEN domain containing 6)
- RNF8 (ring finger protein 8)
- SLC25A40 (solute carrier family 25 member 40)

Set: NPFF
neuropeptide FF-amide peptide precursor. FMFRamide-related protein precursor plays a role in the regulation of heart rate and blood pressure and the modulation of morphine-induced antinociception. FMRFAL encodes a preproprotein which is cleaved to form two active peptides with similar function. [provided by RefSeq, Jul 2008] (NCBI Entrez Gene Database, 8620)
